Organism: Homo sapiens
Source: Enrichr library RNAseq Automatic GEO Signatures Human
Set type: genes differentially expressed between conditions of a GEO RNA-seq study

Up-regulated or higher (250):
AC012314.1, AC012314.2, AC012314.3, AC012314.4, AC012314.5, AC012314.6, AC104389.1, AC112497.1, ACBD6, ACOT8, ACOT9, ACP6, ADAP1, ADORA2A, AGPAT4, AKR1A1, AL136097.1, AL589743.1, ALKBH7, ANTKMT, AP000347.2, AP1S1, APRT, ARHGAP44, AS3MT,
ASTL, ATG4D, ATRAID, AUP1, BBS5, BCL7C, BORCS6, BORCS7, BORCS8-MEF2B, C12orf57, C1orf122, C8G, CA4, CALD1, CALHM6, CAMKK1, CAPS, CARS2, CCDC85B, CEACAM21, CFAP58, CH17-431G21.1, CHCHD2, CIAO2B, CIB1,
CICP27, CICP3, CIDEB, CIMAP1B, CITED4, COQ4, COQ8B, COX5A, CSF2RBP1, CST7, CTD-3088G3.8, CTLA4, CTU1, CYC1, DCST2, DDIT4, DHRS12, DLX4, DMAC2, DPRXP4, DUS1L, DUSP2, ECI1, EEF1A1P19, EMC6,
EMC8, ENTPD6, ESRRA, FAAP20, FAM174C, FAM50B, FBXW5, GADD45GIP1, GALNT14, GFER, GFPT2, GHRL, GLYCTK, GNMT, GSTO1, GZMK, GZMM, HBG2, HTRA2, IFITM10, IGHEP2, IGLV8-61, IL18RAP, IRAK1, ISG20,
KLHL17, KRT10, KRT8P12, LGALS9B, LGALS9C, LILRA5, LIME1, LSM10, LSM7, LTB4R, LY6G5C, MAD2L2, MCRIP1, MDP1, MED11, METTL26, MLST8, MOB3C, MRPL12, MRPL23, MRPL34, MRPL55, MRPS18A, MRPS6, MSRB2,
MUC20P1, MVB12B, MYL5, MZT2B, NAA38, NDUFA11, NDUFAB1, NDUFB10, NDUFB11, NDUFB7, NDUFV2, NFKBID, NFKBIL1, NICOL1, NME3, NPEPL1, NT5DC4, NTNG2, NUDT16L1, NUDT18, NUDT22, OR7A17, OVCA2, PAM16, PARD6A,
PAXX, PCBP3, PDSS1, PGAP2, PIN1, PLEKHJ1, PNMA6A, POLE4, PPM1M, PPP1R35, PRODH, PSMA5, PSMG3, PTPN7, PTRHD1, PZP2P, QSOX1, R3HCC1, RASD1, RASSF1, RCE1, RHD, RNASEH2C, RNF113A, ROMO1,
RP11-34P13.15, RP11-34P13.16, RP11-371A22.1, RP11-974F13.5, RPL12P38, RPL14, RPL14P1, RPL18A, RPL35, RPLP0, RPLP1, RPS10, RPS19BP1, RPS3, RPS5, RPS9, RPSA, SAT2, SCO2, SDHAF1, SELENOW, SFXN5, SH2D2A, SIVA1, SLC25A20,
SLC35B1, SLC67A1-AS, SMCO4, SMG1P4, SPSB3, SRA1, SSNA1, SSR2, SSR4, STARD3, STMN1, STRA13, SURF1, TAF10, TAFAZZIN, TBKBP1, TFPT, THAP7, THEM6, TMEM141, TMEM160, TMEM208, TMEM256, TMEM259, TMPRSS11BNL,
TNFRSF14, TNNI2, TOMM20P2, TPGS1, TPRA1, TRABD, TRAPPC2L, TRMT112, TSNARE1, TSPAN4, TUSC2, TXN2, UCK1, UPP1, UQCR11, VAMP5, VPS9D1, YDJC, ZDHHC1, ZDHHC12, ZNF429, ZNF511, ZNF688, ZNF787, ZNHIT1

Down-regulated or lower (250):
NSD1, BMF, RP11-124L9.6, FBXW11, PRRC1, DDX46, EPHA4, RAPGEF2, MTMR4, KMT2E, ALDH1L1, CR2, NDUFS1, DMXL1, CPT1C, RUNX1, FAM110C, CEP295NL, USP7, TREML4, KMT5B, RBMS1, LDLR, SNX29P2, CTNND1,
MPP7, PUM1, KLHL15, ABCC6P1, COL19A1, PXDN, ADORA2B, FOXN3, NID1, H1-0, TAS2R4, AMOTL1, DIP2C, TIAM1, SERTAD2, LGR4, NSD3, GIGYF2, ADRB3, BEND4, ACTR2, FRYL, SLAIN2, PRH1-PRR4, CD180,
MED13L, SPTBN1, TNS3, ERCC6, EIF2S2P3, HRH4, EPB41L2, SDE2, CH17-224D4.2, USP9X, PTPRM, HDAC9, EIF3A, ZKSCAN3, CH17-224D4.1, UPF2, HEATR1, RP11-347C12.1, TRIM24, SWAP70, CHAMP1, FSTL1, WDR44, TCF20, BCL9,
PTBP3, GTF2A1, USP13, AL031664.1, GOLGA4, PALM2AKAP2, DOCK10, TMEM164, SLC22A1, USF3, RNF38, ANO5, TNIK, MAML2, RABGAP1, MBP, SMG1P5, C1QL3, SON, TTC3P1, CLTC, CPAP, CSTF2, PEAK1, ACLY,
TRIP12, SNX29, GTF2IP4, CLEC9A, TGS1, KLHL14, ATRX, ENOX2, PAX5, RP11-632K20.6, LIX1, TRIM36, FOXO1, NCOA4, NHSL2, MARF1, ZNF415, CHRFAM7A, PAK2, PEG10, NCOA6, MS4A2, REST, IFT88, PRDM1,
SMARCC1, NNT, RHOBTB2, MAP6D1, RPRD2, LRRC1, KCNJ5-AS1, CTCF, CHD7, NOTCH2, CCDC170, UBR2, OVOS2P, MMGT1, DSP, HHLA2, SPDYE11, SECISBP2L, CDC42BPB, ULK4P2, HEG1, TUBBP5, PRICKLE1, LAMP5, RIPOR2,
COL28A1, RSPH3, CCR3, KDM5A, NEK5, ENKUR, NUP153, AC233755.1, SRSF12, RSF1, MYCBP2, ZMIZ1, LNX2, NOTCH1, ARID1B, ZC3H13, FAM120B, JAM3, UTP23, WNK1, ADH1B, TREML3P, HK2, RP11-526D8.11, TBC1D5,
MACO1, PDGFC, PIP5K1A, COBLL1, GOLGA8J, GOLGB1, ARID2, TAGAP, CTAGE8, CCDC144A, WAPL, KCNH8, HIPK1, SART3, FCHSD2, KAT6B, TRIO, FBN2, BCOR, LAMC1, RASGEF1B, PBRM1, SPEN, ARHGAP18, KAT6A,
SSBP2, RP11-173A8.2, HERC2P4, NCOA1, TPR, FGD6, ANKRD61, PAPSS1, NEK6, SLC51B, ANXA13, NIPBL, LRBA, BBS2, FAM32BP, JMJD1C, GDNF, RALGPS2, BBX, UTRN, ASXL2, CFAP69, DOK6, FSTL4, IQGAP1,
SIN3A, SETBP1, ARHGAP31, IQGAP2, TLR7, KLF5, ARHGEF3, SIMC1, TBC1D9, SVIL, MAP7, CTC-471F3.5, GOLIM4, CAPN14, EP300, LSM14A, DIRAS1, ALMS1, SMC1A, SCAPER, USP32P1, ZNF395, WDR7, KMO, DZIP3

Gene list: Flare-Up Process Investigating Difference GSE124389 1
Study: GSE124389
